Set: BRD-A10355991_Norketamine hydrochloride_HA1E_24.0_h_10.0_um
Species: Homo sapiens
Database: Harmonizome dataset LINCS L1000 CMAP Signatures of Differentially Expressed Genes for Small Molecules
Set type: small molecule perturbation
Association: gene-small molecule associations by differential expression of gene following small molecule perturbation
Measurement: gene expression by L1000 assay

Increased expression (63):
GNS, IGFBP5, TRAPPC6A, AHR, IPO13, RNASE6, MNDA, DEGS1, HBD, TNFRSF21, TNFSF10, PRSS8, FTH1, NT5DC2, 1060P11.3, SOCS1, MAOA, TRD, NUPR1, GABRP, PMM2, HOXB2, PLEKHM1, DLK1, CRYM,
COG7, NVL, MSMB, HOMER3, EXPH5, DNAJA3, LYZ, MYBL1, TRIB3, H2BC8, SAT1, PLA2G4A, CXCR4, GCLC, SLC34A2, STAR, TRDV3, PPIB, PRKAR2B, CD44, TGFA, DMXL2, NPIPB3, GRB7, RAB38,
ZFPM2, CYBB, LOC100505650, H1-2, TARP, CITED2, CFDP1, H2AZ2, LGALS2, ZNF274, MUC4, PIK3CA, EXT1

Decreased expression (48):
CRISPLD2, SNX7, RPS11, GGH, FABP7, ZCCHC24, TSPAN8, RPL37A, THY1, EFEMP1, RCAN1, LMCD1, FABP5, PLS3, TFF3, CXCL5, CDC42, CXCL8, UPP1, RPL38, CRK, TENT5A, CD24, BCAT1, ITGBL1,
AK4, CHAC1, ID3, SPINK1, EDNRB, VCL, SC5D, AK1, HPRT1, RPL27A, SERPINB1, CD59, IFI27, ADGRG2, COL14A1, FAM107A, PRSS3, RHOBTB3, PCDH9, BZW1, MRPS16, KLK11, TSPAN13
